Organism: Mus musculus
Source: Enrichr library TF Perturbations Followed by Expression
Set type: genes differentially expressed after knockdown, knockout, mutation or overexpression of the named gene
Resource: http://www.ncbi.nlm.nih.gov/geo/

Up-regulated or higher (224):
Ackr3, Actb, Actg1, Adat2, Adgra2, Ahcy, Aimp1, Ajuba, Akirin2, Akr1a1, Anxa1, Anxa3, Aplnr, Arl6ip5, Atp5f1b, Atp5mk, Basp1, Bivm, Bmp4, Bpifa1, C1qtnf3, Cald1, Capn2, Cav1, Cbfb,
Ccn2, Ccnd2, Ccnl1, Cct6a, Cdc42, Cdc50b, Cdh11, Cfl1, Cggbp1, Chmp4b, Chodl, Clic4, Col26a1, Cop1, Crabp2, Crip1, Csrp2, Ctbp1, Cyb5a, Cyc1, Ddit4, Ddx3y, Dhx15, Dkk2, Dnm3os,
Dsp, Dusp6, Eef1a1, Eef1b2, Eid1, Eif1, Eif3e, Eif5a, Emp1, Enpp2, Epha3, Evi5, Ezh2, F13a1, Fabp5, Fnbp1l, Frmd4a, Fstl1, Fus, Gal, Gap43, Gjb2, Gltp, Gulp1, H1f0,
Hmga2, Hmgb1, Hnrnpa0, Ier3, Igfbp2, Irf6, Itga6, Ivns1abp, Josd1, Jpt1, Jund, Kctd12, Kctd15, Kdelr2, Khdrbs1, Kpna2, Krt14, Krt15, Krt5, Krt6a, Lmnb1, Lmo4, Lsm8, Ly6d, Malat1,
Map1b, Marcksl1, Mark3, Mettl14, Mettl9, Mex3c, Mff, Mki67, Mpped2, Msx1, Myh9, Myl9, Ndufa13, Ndufa2, Nek9, Nnat, Nono, Npm1, Nr2f1, Nrep, Pabpc1, Paics, Pappa2, Pax3, Pcyox1,
Pdap1, Pdcd10, Pdcd5, Pdcl3, Penk, Perp, Pitx2, Pkp1, Plce1, Postn, Ppia, Ppp1r3b, Prdx2, Prmt1, Psma2, Psma5, Psmc4, Psmd6, Psmd8, Pthlh, Ptn, Pxdn, Rab14, Rab5c, Rasl11b,
Rbbp4, Rbp1, Rheb, Rnf145, Rnf187, Rpl13, Rpl17, Rpl21, Rpl22, Rpl22l1, Rpl23a, Rpl27a, Rpl28, Rpl31, Rpl32, Rpl34, Rpl35a, Rpl36, Rpl36a, Rpl39, Rpl8, Rps10, Rps11, Rps13, Rps15,
Rps15a, Rps18, Rps20, Rps21, Rps23, Rps24, Rps27a, Rps28, Rps29, Rps4x, Rps7, Rps8, Rpsa, Selenom, Selenow, Sema3d, Serbp1, Skp1, Sostdc1, Sparcl1, Spry1, Stmn1, Stmn2, Tagln, Tax1bp3,
Tceal9, Tcf12, Tfap2b, Tkt, Tmem14c, Tmem26, Tmsb10, Tmsb4x, Tomm6, Tpm4, Tpt1, Tspan13, Tuba1a, Tubb2b, Tug1, Twist2, U2af1, Ube2s, Wif1, Wnt11, Wsb1, Ybx1, Zc3h15, Zfp36l1

Down-regulated or lower (300):
Tppp3, Gnai2, Cadm1, Bud31, Selenop, Col3a1, Copz2, Pbdc1, Phpt1, Loxl1, Cdo1, Prss35, Olfml3, Ccdc80, Xist, Dnm1, Sumo2, Pgm5, Col2a1, Mrpl24, Isyna1, Tmed2, Rps9, Vim, Copb2,
Pcolce, P4ha2, Crtap, Ndufa3, Surf4, Rpn1, Tnnc2, Ctsk, P3h3, Cfap36, Bambi, Pcsk6, Nudc, H19, Igf2, Uqcrfs1, Dcn, Mest, Sec23a, Rrbp1, Efhd2, P4ha1, Pmp22, Hsp90aa1, Cgref1,
Snrnp27, Bcap31, Cd81, Cfdp1, Uqcrc1, Col5a2, Npc2, Rdx, Rps25, Uba52, Kcnk6, Hexa, Col1a1, Ndn, Serpinf1, Ogn, Adamts20, Pycr1, ADSS, Col9a1, Cox7a2, Dynlrb2, Impdh2, Rack1, Spp1,
Kera, Rpl4, P3h4, Mdk, Glo1, Tent5a, Gnb1, Ruvbl2, Fat1, Prpf8, Gpc3, Sec22b, Itm2a, Pdgfrl, Banf1, Col16a1, Myh3, Tmem132a, Aspn, Rabac1, Hsph1, Arf1, Gtf2e2, Deup1, Nae1,
Sparc, Atp6v0c, Ift22, Oat, Ndufs2, Igfbp3, Fkbp10, Calm2, Ppic, Mfap4, Tcp1, Mylpf, Ldha, Nptn, Cdkn1c, Hspa8, Pfn1, Rcn1, Gxylt2, Serp1, Tmem119, Rpl7a, Vdac1, Marchf8, Ubc,
Cd276, Morf4l1, Rplp0, Clec11a, Pkdcc, Ctdsp1, Prss22, Col11a1, Ppib, Pcp4, Col1a2, Tspan3, Trrap, Rplp1, Rcn2, Fbln5, Iars1, Ywhae, Ibsp, Reep5, Uqcrh, Spcs2, Morf4l2, Sar1a, Myb,
Creb3l1, Cox6a1, Sfrp1, Lrrc23, Coxfa4, Csde1, Rpn2, Txndc5, Yipf5, Gstm5, Srm, Peg3, Atp10d, Ampd2, Gpx8, Hsp90b1, Dap, Pls3, Ostc, Tmed9, Shox2, Tpi1, Cnn2, Lum, Cap1,
Dlk1, Rpl26, Psmb7, Mef2c, Snx3, Agtr2, Kdelr3, Rpl14, Tmem176b, Col11a2, Pdia3, Kazald1, Tbrg1, Slc8a3, Twist1, Calu, Col6a3, Sh3pxd2a, Mmp2, Ssr3, Pdia6, Rpl19, Ckap4, Myl1, Ddx3x,
Smim14, Omd, Plod2, Sec31a, Bgn, Nnt, Rpl15, Eif3f, Ccp110, Calr, Snhg6, Elovl5, Rpl38, Satb2, Irx3, Aldh1a1, Tia1, Rplp2, Atp5pd, Gsn, Ddost, Hspd1, Islr, Ndufb11, Dmp1,
Etfa, Lhx8, Rpl36al, Arf4, Dad1, Tcea1, Nop10, Cpe, Sfrp2, Col5a1, Ifitm5, Fn1, Ppm1g, Srsf1, Sar1b, Ankrd50, Vkorc1, Sgms2, Mtch1, Spcs1, Serpine2, Rcn3, Pebp1, Lox, Bsg,
Hspe1, Col6a1, H2ax, Ptma, Tnnc1, Vcp, Fkbp7, Sp7, Eln, Ssr2, Arhgdia, P4hb, Tmem263, Snord47, Rps19, Tmem107, Panx3, Hsp90ab1, Srsf5, Manf, Tuba1b, Col6a2, Serpinh1, Dmac1, Igf1,
Plagl1, Laptm4a, Cthrc1, Tmem41a, Actc1, Naca, Gstp1, Alpl, Rps27l, Ero1a, Vasn, Fkbp9, Alad, Tnn, Arf5, Acta1, Itm2b, Pth1r, Mdh2, Klf4, Clptm1l, Zfhx4, Uso1, Hycc1, Dsel

Set: PAX3 KNOCKIN MOUSE GSE11400 CREEDSID GENE 625
Study: GSE11400
